Gene list: CPC006 RKO 6H-parthenolide-10.0
Species: Homo sapiens
Database: Enrichr library LINCS L1000 Chem Pert
Set type: genes differentially expressed after treatment with a drug or compound
Resource: https://clue.io/

Up-regulated or higher (90):
ACSBG1 ACTB ADCY2 ADGRE5 ADH5 ADRB2 AKAP8L AKAP9 ALDH3A2 AP3S2 AQP1 ARHGAP33 ARHGAP35 ATRX AURKA BAP1 BMP3 BSPRY C11orf71 CBLL1 CCDC59 CCL18 CCNA2 CCND2 CEP72
CLCN7 CLEC16A CNOT6 CORO1A CRIPT DICER1 DTNA EAF2 EN1 EPOR FGFR4 FNDC3A GGCX GINS2 GJB3 GM2A GOLGA2 HAVCR1 HAX1 HBB HNF4G HNRNPA3 HNRNPR HSP90B1 IL16
ISOC1 ITGA4 JUN KRTAP9-9 MCTP1 MMP1 MPC2 NCAPD2 NCR3 NOX4 NPY NREP NRIP1 NTRK2 OGFRL1 PHGDH PKP3 PRCP PRDM10 PRDM16 PSMD10 PTK2B PTPRF PYGL RAD50
RAP2A RRP1B SLC35A1 SPACA9 STIMATE SYNGR3 TAF1A TCP10L3 TERF2IP TM4SF1 UTP14A WWC2 ZNF132 ZNF586 ZXDB

Down-regulated or lower (65):
- TNFAIP8 (TNF alpha induced protein 8)
- GJD2 (gap junction protein delta 2)
- CYB561D2 (cytochrome b561 family member D2)
- BRF1 (BRF1 general transcription factor IIIB subunit)
- ANO10 (anoctamin 10)
- CARMIL1 (capping protein regulator and myosin 1 linker 1)
- CLEC1B (C-type lectin domain family 1 member B)
- ARID3B (AT-rich interaction domain 3B)
- EPS8L2 (EPS8 signaling adaptor L2)
- CNOT3 (CCR4-NOT transcription complex subunit 3)
- MAPKAPK2 (MAPK activated protein kinase 2)
- CHPF2 (chondroitin polymerizing factor 2)
- CADM4 (cell adhesion molecule 4)
- ACTL7A (actin like 7A)
- HSPA8 (heat shock protein family A (Hsp70) member 8)
- PPP1R17 (protein phosphatase 1 regulatory subunit 17)
- CDC14B (cell division cycle 14B)
- CAPG (capping actin protein, gelsolin like)
- SPSB3 (splA/ryanodine receptor domain and SOCS box containing 3)
- DNPH1 (2'-deoxynucleoside 5'-phosphate N-hydrolase 1)
- SMNDC1 (survival motor neuron domain containing 1)
- ATXN10 (ataxin 10)
- MAP7 (microtubule associated protein 7)
- CACFD1 (calcium channel flower domain containing 1)
- IFI44L (interferon induced protein 44 like)
- COPS7B (COP9 signalosome subunit 7B)
- COPZ1 (coat protein complex I subunit zeta 1)
- SGF29 (SAGA complex associated factor 29)
- CDK5RAP3 (CDK5 regulatory subunit associated protein 3)
- CUL4B (cullin 4B)
- ERG28 (ergosterol biosynthesis 28 homolog)
- CDK10 (cyclin dependent kinase 10)
- SKP1 (S-phase kinase associated protein 1)
- RXYLT1 (ribitol xylosyltransferase 1)
- ACAA1 (acetyl-CoA acyltransferase 1)
- GTF2H2B (general transcription factor IIH subunit 2B (pseudogene))
- CNN3 (calponin 3)
- BAHCC1 (BAH domain and coiled-coil containing 1)
- DFFB (DNA fragmentation factor subunit beta)
- RRN3 (RNA polymerase I transcription factor RRN3)
- EYA2 (EYA transcriptional coactivator and phosphatase 2)
- SKIC2 (SKI2 subunit of superkiller complex)
- COL19A1 (collagen type XIX alpha 1 chain)
- ENPP1 (ectonucleotide pyrophosphatase/phosphodiesterase 1)
- COPS8 (COP9 signalosome subunit 8)
- ALDOA (aldolase, fructose-bisphosphate A)
- BRCA2 (BRCA2 DNA repair associated)
- CNOT8 (CCR4-NOT transcription complex subunit 8)
- ENDOU (endonuclease, poly(U) specific)
- ASGR2 (asialoglycoprotein receptor 2)
- TRAPPC3 (trafficking protein particle complex subunit 3)
- DHRS9 (dehydrogenase/reductase 9)
- TIMM22 (translocase of inner mitochondrial membrane 22)
- CAPNS1 (calpain small subunit 1)
- HLA-DRA (major histocompatibility complex, class II, DR alpha)
- CRYZ (crystallin zeta)
- CNOT4 (CCR4-NOT transcription complex subunit 4)
- ASB4 (ankyrin repeat and SOCS box containing 4)
- ALDH9A1 (aldehyde dehydrogenase 9 family member A1)
- LPGAT1 (lysophosphatidylglycerol acyltransferase 1)
- LDB3 (LIM domain binding 3)
- FAM13A (family with sequence similarity 13 member A)
- TIMM9 (translocase of inner mitochondrial membrane 9)
- CUL9 (cullin 9)
- DNASE2 (deoxyribonuclease 2, lysosomal)
